Aprepitant_NCI-H2122
Homo sapiens, Harmonizome dataset Tahoe Therapeutics Tahoe 100M Perturbation Atlas

Aprepitant perturbation in NCI-H2122 cell line (Tahoe Therapeutics)

Set type: drug perturbation
Association: gene-drug perturbation associations by differential expression of gene following drug perturbation
Measurement: gene expression by RNA-seq

Increased expression (100):
HSP90B1 NAMPT EPB41L2 ZNF292 SLC2A3 HSPA5 KDM3A IMMP2L TRIO CD109 TBL1XR1 CADM1 VIM ATXN1 ATP13A3 YTHDC1 OSBPL9 EIF4A1 CALR NAP1L1 NUP153 CCDC88A ALCAM RBPJ EFNA5
HSPA8 KANSL1 HSPA9 MTF2 GARS1 EIF1 MCTP1 OSBPL8 EEF2 RTN4 NCKAP1 MKLN1 NUP58 GPHN DST PGK1 HLA-B LRRFIP2 SPPL3 OPTN EEF1A1 SCAF4 RAB1A STC1 KIF13A
SON ZDHHC20 REL PKN2 NFX1 PDIA6 RB1CC1 PRPF40A RBM25 AREG PSMD14 RAB14 VPS13B FXR1 MARCKS NALF1 RBM6 ELP2 PTPRJ NEK7 MYCBP2 CHD1 SUCO PNISR DYRK1A
HNRNPA1 ACTN4 PHIP CCNY ABL2 TPM3 CELF1 HDAC9 WSB1 ABI1 RPS19 QKI RPL37A ERC2 CARD16 PTBP3 HLA-A BTAF1 CANX AKT3 ZMIZ1 CD46 TAF15 DCBLD2 PMEPA1

Decreased expression (100):
- GAPDH (glyceraldehyde-3-phosphate dehydrogenase)
- MYO1E (myosin IE)
- FN1 (fibronectin 1)
- PDE4D (phosphodiesterase 4D)
- MGAT5 (alpha-1,6-mannosylglycoprotein 6-beta-N-acetylglucosaminyltransferase)
- FTL (ferritin light chain)
- LAMB3 (laminin subunit beta 3)
- VMP1 (vacuole membrane protein 1)
- TXNRD1 (thioredoxin reductase 1)
- LMO7 (LIM domain 7)
- STAU1 (staufen double-stranded RNA binding protein 1)
- ANXA2 (annexin A2)
- KRT17 (keratin 17)
- KYNU (kynureninase)
- MAML2 (mastermind like transcriptional coactivator 2)
- ERN1 (endoplasmic reticulum to nucleus signaling 1)
- EIF3E (eukaryotic translation initiation factor 3 subunit E)
- NDRG1 (N-myc downstream regulated 1)
- OSMR (oncostatin M receptor)
- RICTOR (RPTOR independent companion of MTOR complex 2)
- ADNP (activity dependent neuroprotector homeobox)
- BAIAP2L1 (BAR/IMD domain containing adaptor protein 2 like 1)
- LAMC2 (laminin subunit gamma 2)
- GRB10 (growth factor receptor bound protein 10)
- CYTH1 (cytohesin 1)
- MARK3 (microtubule affinity regulating kinase 3)
- ROBO2 (roundabout guidance receptor 2)
- ARHGAP5 (Rho GTPase activating protein 5)
- BZW1 (basic leucine zipper and W2 domains 1)
- YWHAB (tyrosine 3-monooxygenase/tryptophan 5-monooxygenase activation protein beta)
- ERRFI1 (ERBB receptor feedback inhibitor 1)
- SYNGAP1 (synaptic Ras GTPase activating protein 1)
- PDE10A (phosphodiesterase 10A)
- GPC6 (glypican 6)
- EZR (ezrin)
- AGAP1 (ArfGAP with GTPase domain, ankyrin repeat and PH domain 1)
- GOLGB1 (golgin B1)
- TMOD3 (tropomodulin 3)
- S100A10 (S100 calcium binding protein A10)
- MCL1 (MCL1 apoptosis regulator, BCL2 family member)
- SDC4 (syndecan 4)
- BIRC6 (baculoviral IAP repeat containing 6)
- MDM2 (MDM2 proto-oncogene)
- SVIL (supervillin)
- TMSB10 (thymosin beta 10)
- DGKD (diacylglycerol kinase delta)
- TJP1 (tight junction protein 1)
- ATP2C2 (ATPase secretory pathway Ca2+ transporting 2)
- EGLN3 (egl-9 family hypoxia inducible factor 3)
- TMTC2 (transmembrane O-mannosyltransferase targeting cadherins 2)
- OXSR1 (oxidative stress responsive kinase 1)
- DIAPH1 (diaphanous related formin 1)
- SMAD3 (SMAD family member 3)
- MYH9 (myosin heavy chain 9)
- SRP54 (signal recognition particle 54)
- F3 (coagulation factor III, tissue factor)
- SAMD4A (sterile alpha motif domain containing 4A)
- PARD3 (par-3 family cell polarity regulator)
- INTS6 (integrator complex subunit 6)
- RNF19A (ring finger protein 19A, RBR E3 ubiquitin protein ligase)
- COPA (coat protein complex I subunit alpha)
- CBFA2T2 (CBFA2/RUNX1 partner transcriptional co-repressor 2)
- ARHGEF12 (Rho guanine nucleotide exchange factor 12)
- CUX1 (cut like homeobox 1)
- PDIA3 (protein disulfide isomerase family A member 3)
- USP53 (ubiquitin specific peptidase 53)
- RAB10 (RAB10, member RAS oncogene family)
- RORA (RAR related orphan receptor A)
- ZSWIM6 (zinc finger SWIM-type containing 6)
- NR3C1 (nuclear receptor subfamily 3 group C member 1)
- AFF1 (ALF transcription elongation factor 1)
- INPP4B (inositol polyphosphate-4-phosphatase type II B)
- NRG1 (neuregulin 1)
- MT2A (metallothionein 2A)
- FAM13B (family with sequence similarity 13 member B)
- PAFAH1B1 (platelet activating factor acetylhydrolase 1b regulatory subunit 1)
- TBC1D15 (TBC1 domain family member 15)
- KCMF1 (potassium channel modulatory factor 1)
- PTPN12 (protein tyrosine phosphatase non-receptor type 12)
- ADAM10 (ADAM metallopeptidase domain 10)
- ARID2 (AT-rich interaction domain 2)
- RPL35A (ribosomal protein L35a)
- SYNE2 (spectrin repeat containing nuclear envelope protein 2)
- N4BP2L2 (NEDD4 binding protein 2 like 2)
- MED13 (mediator complex subunit 13)
- DENND4A (DENN domain containing 4A)
- PRKCA (protein kinase C alpha)
- ARF1 (ARF GTPase 1)
- LRCH3 (leucine rich repeats and calponin homology domain containing 3)
- PTMA (prothymosin alpha)
- MAP3K20 (mitogen-activated protein kinase kinase kinase 20)
- PIBF1 (progesterone immunomodulatory binding factor 1)
- FNDC3B (fibronectin type III domain containing 3B)
- IGFBP5 (insulin like growth factor binding protein 5)
- TSC22D2 (TSC22 domain family member 2)
- BAZ2B (bromodomain adjacent to zinc finger domain 2B)
- ARHGAP21 (Rho GTPase activating protein 21)
- JUN (Jun proto-oncogene, AP-1 transcription factor subunit)
- SEMA3C (semaphorin 3C)
- NCOA3 (nuclear receptor coactivator 3)
